# CPC004 HCC515 6H-betamethasone-10.0

Organism: Homo sapiens
Source: Enrichr library LINCS L1000 Chem Pert
Set type: genes differentially expressed after treatment with a drug or compound
Resource: https://clue.io/

Up-regulated or higher (125):
- ABCD3 (ATP binding cassette subfamily D member 3)
- ABHD2 (abhydrolase domain containing 2, acylglycerol lipase)
- ABI2 (abl interactor 2)
- ACO2 (aconitase 2)
- ADAP1 (ArfGAP with dual PH domains 1)
- ADCY9 (adenylate cyclase 9)
- ADGRG1 (adhesion G protein-coupled receptor G1)
- ADH5 (alcohol dehydrogenase 5 (class III), chi polypeptide)
- ADRA2B (adrenoceptor alpha 2B)
- AGPAT5 (1-acylglycerol-3-phosphate O-acyltransferase 5)
- AKAP6 (A-kinase anchoring protein 6)
- ANK1 (ankyrin 1)
- ANXA7 (annexin A7)
- AOX1 (aldehyde oxidase 1)
- AP2S1 (adaptor related protein complex 2 subunit sigma 1)
- APBA1 (amyloid beta precursor protein binding family A member 1)
- APOBEC3A (apolipoprotein B mRNA editing enzyme catalytic subunit 3A)
- APOBEC3B (apolipoprotein B mRNA editing enzyme catalytic subunit 3B)
- APOE (apolipoprotein E)
- ARFIP1 (ARF interacting protein 1)
- ARHGAP12 (Rho GTPase activating protein 12)
- ARID5B (AT-rich interaction domain 5B)
- ARIH1 (ariadne RBR E3 ubiquitin protein ligase 1)
- ATF5 (activating transcription factor 5)
- ATOSB (atos homolog B)
- ATP1B1 (ATPase Na+/K+ transporting subunit beta 1)
- ATP2A3 (ATPase sarcoplasmic/endoplasmic reticulum Ca2+ transporting 3)
- ATP8B2 (ATPase phospholipid transporting 8B2)
- AURKA (aurora kinase A)
- BCAP29 (B cell receptor associated protein 29)
- BCKDHB (branched chain keto acid dehydrogenase E1 subunit beta)
- BCL6 (BCL6 transcription repressor)
- BMP10 (bone morphogenetic protein 10)
- BTBD2 (BTB domain containing 2)
- BTF3P11 (basic transcription factor 3 pseudogene 11)
- C11orf71 (chromosome 11 open reading frame 71)
- C1orf35 (chromosome 1 open reading frame 35)
- C2orf68 (chromosome 2 open reading frame 68)
- CACNA1I (calcium voltage-gated channel subunit alpha1 I)
- CCDC59 (coiled-coil domain containing 59)
- CCNB2 (cyclin B2)
- CIB2 (calcium and integrin binding family member 2)
- CLCNKB (chloride voltage-gated channel Kb)
- CLDN15 (claudin 15)
- CTSE (cathepsin E)
- CYP1A2 (cytochrome P450 family 1 subfamily A member 2)
- CYP2E1 (cytochrome P450 family 2 subfamily E member 1)
- CYP51A1 (cytochrome P450 family 51 subfamily A member 1)
- CYTH1 (cytohesin 1)
- DDX31 (DEAD-box helicase 31)
- DKFZP434A062 (uncharacterized LOC26102)
- DMWD (DM1 locus, WD repeat containing)
- DNAH3 (dynein axonemal heavy chain 3)
- DNAJA2 (DnaJ heat shock protein family (Hsp40) member A2)
- DNAJC6 (DnaJ heat shock protein family (Hsp40) member C6)
- DOCK2 (dedicator of cytokinesis 2)
- EDA (ectodysplasin A)
- EHD2 (EH domain containing 2)
- ENTREP3 (endosomal transmembrane epsin interactor 3)
- EPOR (erythropoietin receptor)
- ERG (ETS transcription factor ERG)
- ETF1 (eukaryotic translation termination factor 1)
- FAH (fumarylacetoacetate hydrolase)
- FBXO21 (F-box protein 21)
- FRZB (frizzled related protein)
- GALNT10 (polypeptide N-acetylgalactosaminyltransferase 10)
- GJB3 (gap junction protein beta 3)
- GJB5 (gap junction protein beta 5)
- GNAT1 (G protein subunit alpha transducin 1)
- GNL3L (G protein nucleolar 3 like)
- GRIK1 (glutamate ionotropic receptor kainate type subunit 1)
- GYPA (glycophorin A (MNS blood group))
- H4C4 (H4 clustered histone 4)
- HEXIM1 (HEXIM P-TEFb complex subunit 1)
- HNF1A (HNF1 homeobox A)
- HS3ST3A1 (heparan sulfate-glucosamine 3-sulfotransferase 3A1)
- HTR5A (5-hydroxytryptamine receptor 5A)
- IDH1 (isocitrate dehydrogenase (NADP(+)) 1)
- IFRD2 (interferon related developmental regulator 2)
- IGHM (immunoglobulin heavy constant mu)
- IGSF3 (immunoglobulin superfamily member 3)
- IL16 (interleukin 16)
- IL17RC (interleukin 17 receptor C)
- INVS (inversin)
- ITGB4 (integrin subunit beta 4)
- KCND2 (potassium voltage-gated channel subfamily D member 2)
- KIF1B (kinesin family member 1B)
- LAP3 (leucine aminopeptidase 3)
- LGI1 (leucine rich glioma inactivated 1)
- MAP7D1 (MAP7 domain containing 1)
- MAPKBP1 (mitogen-activated protein kinase binding protein 1)
- NCR1 (natural cytotoxicity triggering receptor 1)
- NHLRC2 (NHL repeat containing 2)
- NPHP4 (nephrocystin 4)
- OR10J1 (olfactory receptor family 10 subfamily J member 1)
- P2RY2 (purinergic receptor P2Y2)
- PAGR1 (PAXIP1 associated glutamate rich protein 1)
- PATJ (PATJ crumbs cell polarity complex component)
- PAX8 (paired box 8)
- PCM1 (pericentriolar material 1)
- PDIA5 (protein disulfide isomerase family A member 5)
- POU5F1P4 (POU class 5 homeobox 1 pseudogene 4)
- PPP6R1 (protein phosphatase 6 regulatory subunit 1)
- PRAMEF11 (PRAME family member 11)
- PRCP (prolylcarboxypeptidase)
- PRDX1 (peroxiredoxin 1)
- PRPH (peripherin)
- PTGDR (prostaglandin D2 receptor)
- PTH (parathyroid hormone)
- RNF34 (ring finger protein 34)
- SHTN1 (shootin 1)
- SLC14A2 (solute carrier family 14 member 2)
- SMNDC1 (survival motor neuron domain containing 1)
- SMYD3 (SET and MYND domain containing 3)
- SUV39H1 (SUV39H1 histone lysine methyltransferase)
- TBC1D1 (TBC1 domain family member 1)
- TEAD3 (TEA domain transcription factor 3)
- TIPARP (TCDD inducible poly(ADP-ribose) polymerase)
- TRIM13 (tripartite motif containing 13)
- WIPF2 (WAS/WASL interacting protein family member 2)
- ZNF10 (zinc finger protein 10)
- ZSCAN5A (zinc finger and SCAN domain containing 5A)
- ZSWIM1 (zinc finger SWIM-type containing 1)
- ZWILCH (zwilch kinetochore protein)
- ZWINT (ZW10 interacting kinetochore protein)

Down-regulated or lower (92):
- ABCA5 (ATP binding cassette subfamily A member 5)
- ACSBG1 (acyl-CoA synthetase bubblegum family member 1)
- ACYP2 (acylphosphatase 2)
- ADGRB1 (adhesion G protein-coupled receptor B1)
- AGPAT1 (1-acylglycerol-3-phosphate O-acyltransferase 1)
- AKR1B1 (aldo-keto reductase family 1 member B)
- ALDH18A1 (aldehyde dehydrogenase 18 family member A1)
- ALDOB (aldolase, fructose-bisphosphate B)
- ALX3 (ALX homeobox 3)
- AMACR (alpha-methylacyl-CoA racemase)
- APBB2 (amyloid beta precursor protein binding family B member 2)
- ARHGAP25 (Rho GTPase activating protein 25)
- ARHGEF6 (Rac/Cdc42 guanine nucleotide exchange factor 6)
- ARMC9 (armadillo repeat containing 9)
- ARPC2 (actin related protein 2/3 complex subunit 2)
- ATP2C1 (ATPase secretory pathway Ca2+ transporting 1)
- ATP6V1C1 (ATPase H+ transporting V1 subunit C1)
- ATXN7L1 (ataxin 7 like 1)
- B3GALT1 (beta-1,3-galactosyltransferase 1)
- BAG4 (BAG cochaperone 4)
- BAHD1 (bromo adjacent homology domain containing 1)
- BCLAF1 (BCL2 associated transcription factor 1)
- BHLHE40 (basic helix-loop-helix family member e40)
- CARMIL1 (capping protein regulator and myosin 1 linker 1)
- CCDC22 (CCC complex scaffolding subunit CCDC22)
- CD69 (CD69 molecule)
- CDHR1 (cadherin related family member 1)
- CEACAM5 (CEA cell adhesion molecule 5)
- CIB2 (calcium and integrin binding family member 2)
- CLN8 (CLN8 transmembrane ER and ERGIC protein)
- CRHR1 (corticotropin releasing hormone receptor 1)
- CSTF2 (cleavage stimulation factor subunit 2)
- CXCL9 (C-X-C motif chemokine ligand 9)
- DCAF8 (DDB1 and CUL4 associated factor 8)
- DNAJC9 (DnaJ heat shock protein family (Hsp40) member C9)
- DOCK5 (dedicator of cytokinesis 5)
- DPY19L2P2 (DPY19L2 pseudogene 2)
- DUSP10 (dual specificity phosphatase 10)
- EBF2 (EBF transcription factor 2)
- EPHB3 (EPH receptor B3)
- ERGIC3 (ERGIC and golgi 3)
- ERLIN1 (ER lipid raft associated 1)
- FAM149B1 (family with sequence similarity 149 member B1)
- FDFT1 (farnesyl-diphosphate farnesyltransferase 1)
- FOS (Fos proto-oncogene, AP-1 transcription factor subunit)
- FZD1 (frizzled class receptor 1)
- GDPD5 (glycerophosphodiester phosphodiesterase domain containing 5)
- HADHB (hydroxyacyl-CoA dehydrogenase trifunctional multienzyme complex subunit beta)
- HAX1 (HCLS1 associated protein X-1)
- HFE (homeostatic iron regulator)
- HLTF (helicase like transcription factor)
- HSPA13 (heat shock protein family A (Hsp70) member 13)
- KCNK5 (potassium two pore domain channel subfamily K member 5)
- KCNK7 (potassium two pore domain channel subfamily K member 7)
- KDM6A (lysine demethylase 6A)
- KIFBP (kinesin family binding protein)
- KPNA6 (karyopherin subunit alpha 6)
- LYRM1 (LYR motif containing 1)
- MPC2 (mitochondrial pyruvate carrier 2)
- NR1H2 (nuclear receptor subfamily 1 group H member 2)
- NUS1P3 (NUS1 pseudogene 3)
- OR2W1 (olfactory receptor family 2 subfamily W member 1)
- PAN2 (poly(A) specific ribonuclease subunit PAN2)
- PGRMC1 (progesterone receptor membrane component 1)
- POLD4 (DNA polymerase delta 4, accessory subunit)
- POLR1HASP (POLR1H antisense, pseudogene)
- PPFIA1 (PPFI scaffold protein A1)
- PYY (peptide YY)
- RAC2 (Rac family small GTPase 2)
- RECK (reversion inducing cysteine rich protein with kazal motifs)
- SH3BP5 (SH3 domain binding protein 5)
- SMC1A (structural maintenance of chromosomes 1A)
- SPAG7 (sperm associated antigen 7)
- SYK (spleen associated tyrosine kinase)
- SYNGR3 (synaptogyrin 3)
- TCERG1 (transcription elongation regulator 1)
- TFAP2A (transcription factor AP-2 alpha)
- TMEM97 (transmembrane protein 97)
- WDR26 (WD repeat domain 26)
- XBP1 (X-box binding protein 1)
- ZNF839 (zinc finger protein 839)
- ZNF84 (zinc finger protein 84)
- ZNF93 (zinc finger protein 93)
- ZNHIT1 (zinc finger HIT-type containing 1)
- ZNRF4 (zinc and ring finger 4)
- ZP2 (zona pellucida glycoprotein 2)
- ZPBP (zona pellucida binding protein)
- ZRSR2 (zinc finger CCCH-type, RNA binding motif and serine/arginine rich 2)
- ZSCAN12 (zinc finger and SCAN domain containing 12)
- ZSCAN16 (zinc finger and SCAN domain containing 16)
- ZYX (zyxin)
- ZZEF1 (zinc finger ZZ-type and EF-hand domain containing 1)
